Gene list: CPC019 VCAP 6H-vorinostat-10.0
Species: Homo sapiens
Database: Enrichr library LINCS L1000 Chem Pert
Set type: genes differentially expressed after treatment with a drug or compound
Resource: https://clue.io/

Up-regulated or higher (137):
EPB41L1, DDX52, C1QA, ARID1A, C1QB, CD1A, KIR3DL1, CRIM1, EPS8L1, IGFBP1, MAPKAPK5, RAB3GAP2, DYNLL1, BHMT2, DNAH3, MLLT11, COG4, NFIB, AP1S2, MAGEB2, BABAM2, DMTN, POGLUT2, ADH5, GDF10,
SPAG7, ACTB, DLGAP4, COL11A2, DNASE1L3, RMC1, C10orf95, LAP3, CHIT1, CCDC144A, MIA2, APOE, ST18, CD8B, H2AX, AHCYL2, MAP3K4, APMAP, DUSP1, ALAD, ABCA5, LDHC, GOLGA1, LAMA3, SMG7-AS1,
C6orf120, TEDC2, EXOC7, DICER1, CA5BP1, RETREG2, GNAQ, E2F3, CEP85, CDKN2A, APIP, GADD45A, STK10, GLP2R, ATF4, DHRS12, B9D2, AKAP9, BDH2, CDC14B, CCR3, GFAP, NOTCH1, AMT, BAX,
EHMT1, BMP2K, TMEM97, COL1A1, ATP6V0A2, PPIG, GNAI3, ANKRA2, STUM, COL18A1, DCHS2, WASHC3, CACNA1D, BEST2, CALCRL, CAPRIN2, ASIC2, MTERF3, CTNNA1, ARL4C, GHR, RPS6KA1, CCL5, DAG1, AURKA,
ARF3, ATP6V1D, ARSD, AP3S2, SLC35F6, AMZ2, GSTM1, DPT, CCR9, OTUB1, ZNF451, AKR1C3, PLS1, GTSE1, ADD3, COPS8, KIAA0753, CBFA2T2, ZNF91, CD93, SLC25A5, NUP62, CDK13, PTPRC, CPNE6,
ZNF586, CHMP6, NUBP2, NPM1, SLC37A4, ALAS1, APLNR, ACRV1, FOXN3, DCLK1, ACO2, PPIL2

Down-regulated or lower (96):
- DMAC2L (distal membrane arm assembly component 2 like)
- PLXNA1 (plexin A1)
- DKK4 (dickkopf Wnt signaling pathway inhibitor 4)
- HUNK (hormonally up-regulated Neu-associated kinase)
- MYBL2 (MYB proto-oncogene like 2)
- SSTR3 (somatostatin receptor 3)
- EPOR (erythropoietin receptor)
- CDKN1C (cyclin dependent kinase inhibitor 1C)
- SEMA3B (semaphorin 3B)
- TG (thyroglobulin)
- REEP5 (receptor accessory protein 5)
- ADSL (adenylosuccinate lyase)
- INF2 (inverted formin 2)
- BAZ2A (bromodomain adjacent to zinc finger domain 2A)
- KNL1 (kinetochore scaffold 1)
- GLRX3 (glutaredoxin 3)
- CASP3 (caspase 3)
- AURKA (aurora kinase A)
- STAT5B (signal transducer and activator of transcription 5B)
- ACSL5 (acyl-CoA synthetase long chain family member 5)
- DFFA (DNA fragmentation factor subunit alpha)
- COA1 (cytochrome c oxidase assembly factor 1)
- HUS1 (HUS1 checkpoint clamp component)
- ARHGAP44 (Rho GTPase activating protein 44)
- CYP2A7P1 (cytochrome P450 family 2 subfamily A member 7 pseudogene 1)
- PDE4DIP (phosphodiesterase 4D interacting protein)
- MBNL1 (muscleblind like splicing regulator 1)
- SMNDC1 (survival motor neuron domain containing 1)
- KCNJ13 (potassium inwardly rectifying channel subfamily J member 13)
- AGK (acylglycerol kinase)
- KCNJ14 (potassium inwardly rectifying channel subfamily J member 14)
- FERMT2 (FERM domain containing kindlin 2)
- KLF9 (KLF transcription factor 9)
- APAF1 (apoptotic peptidase activating factor 1)
- CROCC (ciliary rootlet coiled-coil, rootletin)
- HILPDA (hypoxia inducible lipid droplet associated)
- TUBB6 (tubulin beta 6 class V)
- CCNT2 (cyclin T2)
- LYRM1 (LYR motif containing 1)
- MOG (myelin oligodendrocyte glycoprotein)
- NUP93 (nucleoporin 93)
- RBM48 (RNA binding motif protein 48)
- NOP56 (NOP56 ribonucleoprotein)
- ACSBG1 (acyl-CoA synthetase bubblegum family member 1)
- KAZN (kazrin, periplakin interacting protein)
- INVS (inversin)
- KARS1 (lysyl-tRNA synthetase 1)
- GUCA2A (guanylate cyclase activator 2A)
- CDV3 (CDV3 homolog)
- LILRB3 (leukocyte immunoglobulin like receptor B3)
- DAXX (death domain associated protein)
- OAZ2 (ornithine decarboxylase antizyme 2)
- FBXO11 (F-box protein 11)
- CYP1A2 (cytochrome P450 family 1 subfamily A member 2)
- BPHL (biphenyl hydrolase like)
- HRH3 (histamine receptor H3)
- GMDS (GDP-mannose 4,6-dehydratase)
- G6PC2 (glucose-6-phosphatase catalytic subunit 2)
- TRAPPC6A (trafficking protein particle complex subunit 6A)
- PIGV (phosphatidylinositol glycan anchor biosynthesis class V)
- NUP210 (nucleoporin 210)
- ACTR2 (actin related protein 2)
- ASGR1 (asialoglycoprotein receptor 1)
- ACTR5 (actin related protein 5)
- HSF4 (heat shock transcription factor 4)
- ING1 (inhibitor of growth family member 1)
- MTCL1 (microtubule crosslinking factor 1)
- PKLR (pyruvate kinase L/R)
- KRT8P12 (keratin 8 pseudogene 12)
- AKT1 (AKT serine/threonine kinase 1)
- IL21R (interleukin 21 receptor)
- ASPN (asporin)
- PRR5 (proline rich 5)
- GPR161 (G protein-coupled receptor 161)
- KRT19P2 (keratin 19 pseudogene 2)
- CR2 (complement C3d receptor 2)
- AKAP13 (A-kinase anchoring protein 13)
- JCHAIN (joining chain of multimeric IgA and IgM)
- P2RY13 (purinergic receptor P2Y13)
- HRC (histidine rich calcium binding protein)
- NUP133 (nucleoporin 133)
- FBLN2 (fibulin 2)
- RPL18 (ribosomal protein L18)
- IGFALS (insulin like growth factor binding protein acid labile subunit)
- MPP3 (MAGUK p55 scaffold protein 3)
- VPS72 (vacuolar protein sorting 72 homolog)
- SHB (SH2 domain containing adaptor protein B)
- MYL9 (myosin light chain 9)
- RFX5 (regulatory factor X5)
- STC1 (stanniocalcin 1)
- EIF3G (eukaryotic translation initiation factor 3 subunit G)
- PAFAH1B1 (platelet activating factor acetylhydrolase 1b regulatory subunit 1)
- IL17RC (interleukin 17 receptor C)
- GLRX (glutaredoxin)
- KDELR2 (KDEL endoplasmic reticulum protein retention receptor 2)
- COL5A1 (collagen type V alpha 1 chain)
